LJP006 BT20 3H-Y-39983-3.33
Homo sapiens, Enrichr library LINCS L1000 Chem Pert

Set type: genes differentially expressed after treatment with a drug or compound
Resource: https://clue.io/

Up-regulated or higher (19):
ATXN10, CD52, CXCL10, DPT, DUSP6, GEM, GLUD1, IDO1, P4HTM, PEG10, RGS2, SDC2, SMAD1, SPON2, TCFL5, TRIB3, VTCN1, XIST, ZNF395

Down-regulated or lower (22):
- ACTA2 (actin alpha 2, smooth muscle)
- C1S (complement C1s)
- COL1A1 (collagen type I alpha 1 chain)
- CXCL8 (C-X-C motif chemokine ligand 8)
- CYBA (cytochrome b-245 alpha chain)
- DDX3Y (DEAD-box helicase 3 Y-linked)
- EIF1AY (eukaryotic translation initiation factor 1A Y-linked)
- F2R (coagulation factor II thrombin receptor)
- GRIA2 (glutamate ionotropic receptor AMPA type subunit 2)
- H2BC5 (H2B clustered histone 5)
- KDM5D (lysine demethylase 5D)
- LCN2 (lipocalin 2)
- LXN (latexin)
- MPO (myeloperoxidase)
- NR2F2 (nuclear receptor subfamily 2 group F member 2)
- PLAC8 (placenta associated 8)
- PTPRO (protein tyrosine phosphatase receptor type O)
- RPS4Y1 (ribosomal protein S4 Y-linked 1)
- SACS (sacsin molecular chaperone)
- SLPI (secretory leukocyte peptidase inhibitor)
- TAGLN (transgelin)
- TCN1 (transcobalamin 1)
